Organism: Homo sapiens
Source: Enrichr library LINCS L1000 Chem Pert Consensus Sigs
Set type: genes differentially expressed after treatment with a drug or compound
Resource: https://maayanlab.cloud/sigcom-lincs/#/Download

Up-regulated or higher (247):
KCNN2, PTX3, NLGN4X, AP2M1, RBM3, CBR3, MAOB, NPY1R, VCAM1, CCNG1, NES, ARPP19, RNF11, EIF2AK3, RCN1, ZBTB10, CBX3, SERPINF1, RRM2, HOXB13, CHL1, FLT3, CAP1, CYCS, WASF1,
TRMT5, PCTP, PDIA3, ANXA3, ME3, CDKN1B, MYBL1, MCM5, POLR3G, FECH, AIDA, ALDH1A3, RAD23B, TFPI2, TNFSF4, MNS1, CCN2, FLRT3, GMPR, SOX10, KRT23, SLC15A2, EDEM1, PBX3, IDI1,
RUNX3, KDM5D, SELL, LTF, RNF14, SFRP4, PRKAR2B, STK10, APOD, IFITM2, GABRP, AEBP1, KRT14, TFPI, HLA-C, ELF5, TAF7, TMEM100, NPY, ISOC1, SARAF, ADGRG2, TCTA, HSPA8, AZIN1,
ZNF207, OXSM, IRX5, TMEM45A, MCOLN1, MAT2B, ENOPH1, PDLIM2, NOL3, ADCY3, PON2, SRPRA, NR2F2, APOBEC3B, MARCKS, PSMD2, NOL4, RDX, DEFB1, RPIA, KLF2, CTH, OLFM1, RDH14, CYFIP2,
FBXO3, BEX1, DUT, NAV3, GPX7, RNF144A, PAEP, GNPTAB, RBP1, SYBU, DAPK1, SNX10, HILPDA, SORBS3, NME5, PLXNC1, KAZN, CETN3, CXCL8, MIS12, PCMTD2, CLDN10, FRZB, VLDLR, ETS1,
GYPC, RBM38, GREB1, KRT19, COCH, LAMP5, MDK, RPP38, MEIS2, G3BP1, TFAP2C, NPTX2, DKK1, NCAPD3, SYT1, HLA-G, UBB, PDCD10, THAP11, LAPTM4B, MIA, CNOT4, SLC19A2, KHDRBS3, GEM,
COBL, RABGGTB, UQCRB, SLC38A2, SH2B3, ASCL1, MTERF3, MME, ARMCX1, DNMT3B, ANXA6, HBD, C7, PTER, ASTN2, TUBB2B, ACADM, TAC1, CHPT1, DLD, OXTR, MYO5C, PXDN, SOCS2, MLF1,
IL6ST, PLK2, PCNX4, MAMLD1, GPR143, RPF1, OXR1, EIF1AY, GPATCH8, CD200, TARP, DNTT, USP10, CD300A, CPB1, CLGN, SH3BGR, CDK6, SUV39H1, G0S2, ELOVL5, PEX12, SC5D, CCR7, KLF6,
RAD54B, PDE4B, ARMCX3, GAL, BEX3, COL4A3, FABP5, DHTKD1, ATP6V1C1, ADGRL2, RET, TSPAN13, USP9Y, GNAL, LAGE3, SPA17, BST2, PTN, ALOX15B, AKAP12, PRKACB, ZBED8, CLINT1, GNG11, RPS4Y1,
GUCY1A1, MAP9, GTPBP8, GPM6B, DCLK1, HLA-F, ZBTB20, CHAC1, MCM10, CEP170, CTSK, DDX3Y, GCA, NLGN4Y, KLK2, SPRY4, TMSB15A, YTHDF1, FCMR, ZFAND5, EEF1A2, SUSD4

Down-regulated or lower (246):
CEACAM1, MT1X, FABP1, CYBB, TRIM16, CPS1, TNNT1, PLD3, HSPA6, FGFR2, C3AR1, G6PD, PRAME, GSN, MAFB, EIF2S3, TPSAB1, HDAC4, PLIN3, AHNAK2, RUBCNL, GPA33, DSG3, IGFBP5, LIPG,
CES2, APOA1, NT5E, EMP1, SQOR, TGFBI, MFAP5, SGK1, ST18, SLC1A3, RRS1, PRSS21, ID3, HSPG2, MAOA, PLPP3, PLXNB1, GASK1B, KRT20, ADAMDEC1, IGFBP6, RGS13, TLR4, KLF5, PSMD10,
ENTPD1, VASP, TM4SF20, IFI6, SLC7A7, RTN2, METRN, SIRPA, MAF, DMD, DPEP1, RRAS, AKR1C1, MEP1A, CNN1, FN1, ALDH1A1, REG3A, RBPJ, AKR1B10, REG1B, SPINK1, MUC13, STAB1, BCL3,
DNAJB2, CASP2, PLSCR3, ALDH3A2, GAREM1, CALR, COL7A1, RBM47, CD14, LAMA5, ZNF638, CA12, REL, CDC25B, REG1A, HSD11B2, MKNK1, SI, UBAP2, GRIA2, DES, ABLIM1, DMXL2, TPD52L1, CLCA1,
LGALS4, NPC2, RBM42, FXYD3, TBCB, LGALS2, GABBR2, AKR1C2, JUP, SMC1A, FLNA, TSPAN8, RCBTB2, CLU, APOBEC1, COL6A3, SRD5A1, POLR2I, DMBT1, MYO1A, SCD, EPHX1, GSDMB, FABP6, CD9,
RPS6KA5, GCNT3, EMX2, TMEM147, SCARB2, AOPEP, CCL20, PCP4, GABRE, ETHE1, PIGR, CLEC2B, RBM6, MTUS1, IGF2BP3, CCR1, NUPR1, SEMA3F, MT1F, ACTN4, ZDHHC11, SLC24A3, TPSB2, MRPS16, ADAMTS5,
PI3, AKR1C3, IFI30, CLTB, NDRG1, CHI3L1, HSPA2, DEFA6, PTGER3, MMP12, CEACAM5, TMC5, EXT1, TSPAN4, CALML4, POSTN, CALM3, SPINT2, FGFBP1, FBN2, GIPC2, MT1E, GLUL, ARNT2, LRP5,
ANPEP, COL5A2, ALDOB, DOCK9, APOB, DEFA5, COL2A1, HOXB6, CES1, MMP3, MACF1, RIN2, FOSL2, FCGBP, DUOX2, IL17RA, BRD2, FAM168B, SAE1, CDC42BPB, MAB21L2, AQP3, CDH17, TFF3, CLIP3,
VIL1, FMOD, SERPINA1, CLEC5A, NRCAM, IGFBP2, COL1A2, S100A14, ACLY, CFD, WNT5A, SCG5, TPM2, DSTN, HOMER3, NEFM, ID1, TCF4, GRB7, MUC2, GOLIM4, CAPG, ZIC1, FST, COX6B1,
GPNMB, EIF5A, PGAP3, HK2, BLNK, MT1G, KCNJ15, GSTP1, TUFT1, FTH1, CHP1, CSTB, AGRN, CFTR, VSNL1, CD40, ACAA2, NTS, EPHB2, GSR, NR3C1

Gene set: PSH-026
